Set: Markers Of Globus Pallidus, Internal Segment In Globus Pallidus PMID22996553
Species: Mus musculus
Database: Enrichr library HDSigDB Mouse 2021
Study: PMID:22996553
Set type: gene signatures collected for Huntington's disease research
Resource: https://www.hdinhd.org/

Genes (19):
Chodl, Apoc1, Ttll10, Trappc3l, Ptger3, Lhx1, Cartpt, Tfap2b, Gpr149, Luzp2, Rpe65, Cfap77, Ctxn3, Pcsk1, Onecut1, Nkx2-1, Npr3, Crtac1, Hapln1
